CPC006 NCIH1694 6H-BRD-K31342827-12.12
Homo sapiens, Enrichr library LINCS L1000 Chem Pert

Set type: genes differentially expressed after treatment with a drug or compound
Resource: https://clue.io/

Up-regulated or higher (96):
- AAK1 (AP2 associated kinase 1)
- AASS (aminoadipate-semialdehyde synthase)
- ABCE1 (ATP binding cassette subfamily E member 1)
- ABL1 (ABL proto-oncogene 1, non-receptor tyrosine kinase)
- AHSA1 (activator of HSP90 ATPase activity 1)
- AHSG (alpha 2-HS glycoprotein)
- ANKRD36BP2 (ankyrin repeat domain 36B pseudogene 2)
- APMAP (adipocyte plasma membrane associated protein)
- APPBP2 (amyloid beta precursor protein binding protein 2)
- ARHGAP25 (Rho GTPase activating protein 25)
- ATF4 (activating transcription factor 4)
- ATP2B1 (ATPase plasma membrane Ca2+ transporting 1)
- ATP8A1 (ATPase phospholipid transporting 8A1)
- B9D2 (B9 domain containing 2)
- BAHD1 (bromo adjacent homology domain containing 1)
- C1QA (complement C1q A chain)
- C1QB (complement C1q B chain)
- CA14 (carbonic anhydrase 14)
- CALHM2 (calcium homeostasis modulator family member 2)
- CASP1 (caspase 1)
- CCL17 (C-C motif chemokine ligand 17)
- CCR3 (C-C motif chemokine receptor 3)
- CD40 (CD40 molecule)
- CD93 (CD93 molecule)
- CDC14A (cell division cycle 14A)
- CDC14B (cell division cycle 14B)
- CEP104 (centrosomal protein 104)
- CFAP45 (cilia and flagella associated protein 45)
- CLEC7A (C-type lectin domain containing 7A)
- CRISP1 (cysteine rich secretory protein 1)
- DKK3 (dickkopf Wnt signaling pathway inhibitor 3)
- DMD (dystrophin)
- DNAJB4 (DnaJ heat shock protein family (Hsp40) member B4)
- DNTTIP2 (deoxynucleotidyltransferase terminal interacting protein 2)
- DSG2 (desmoglein 2)
- DTNA (dystrobrevin alpha)
- EIF4B (eukaryotic translation initiation factor 4B)
- EIF5A (eukaryotic translation initiation factor 5A)
- ELF5 (E74 like ETS transcription factor 5)
- ELOC (elongin C)
- ENPP4 (ectonucleotide pyrophosphatase/phosphodiesterase 4)
- ERBB3 (erb-b2 receptor tyrosine kinase 3)
- FAH (fumarylacetoacetate hydrolase)
- FXYD7 (FXYD domain containing ion transport regulator 7)
- GNA11 (G protein subunit alpha 11)
- GNL3L (G protein nucleolar 3 like)
- GOLGA2 (golgin A2)
- GOLPH3 (golgi phosphoprotein 3)
- GORASP2 (golgi reassembly stacking protein 2)
- GYG2 (glycogenin 2)
- HACL2 (2-hydroxyacyl-CoA lyase 2)
- HAVCR1 (hepatitis A virus cellular receptor 1)
- HMGA2 (high mobility group AT-hook 2)
- HS6ST1 (heparan sulfate 6-O-sulfotransferase 1)
- IFNAR1 (interferon alpha and beta receptor subunit 1)
- IFT122 (intraflagellar transport 122)
- ITCH (itchy E3 ubiquitin protein ligase)
- ITGB5 (integrin subunit beta 5)
- ITGB6 (integrin subunit beta 6)
- JMJD1C (jumonji domain containing 1C)
- LAGE3 (L antigen family member 3)
- LILRB3 (leukocyte immunoglobulin like receptor B3)
- LY75 (lymphocyte antigen 75)
- NALF2 (NALCN channel auxiliary factor 2)
- NAXD (NAD(P)HX dehydratase)
- NFKBIA (NFKB inhibitor alpha)
- NUDT21 (nudix hydrolase 21)
- P2RY2 (purinergic receptor P2Y2)
- PCMT1 (protein-L-isoaspartate (D-aspartate) O-methyltransferase)
- PLA2G15 (phospholipase A2 group XV)
- PLEKHH3 (pleckstrin homology, MyTH4 and FERM domain containing H3)
- POLD4 (DNA polymerase delta 4, accessory subunit)
- PTPN22 (protein tyrosine phosphatase non-receptor type 22)
- PVR (PVR cell adhesion molecule)
- ST8SIA3 (ST8 alpha-N-acetyl-neuraminide alpha-2,8-sialyltransferase 3)
- TALDO1 (transaldolase 1)
- TANC2 (tetratricopeptide repeat, ankyrin repeat and coiled-coil containing 2)
- TGFBR2 (transforming growth factor beta receptor 2)
- TJP1 (tight junction protein 1)
- TRIM13 (tripartite motif containing 13)
- WASHC3 (WASH complex subunit 3)
- ZKSCAN5 (zinc finger with KRAB and SCAN domains 5)
- ZNF329 (zinc finger protein 329)
- ZNF586 (zinc finger protein 586)
- ZNF821 (zinc finger protein 821)
- ZNF839 (zinc finger protein 839)
- ZNF84 (zinc finger protein 84)
- ZNF862 (zinc finger protein 862)
- ZNHIT1 (zinc finger HIT-type containing 1)
- ZP2 (zona pellucida glycoprotein 2)
- ZPBP (zona pellucida binding protein)
- ZRSR2 (zinc finger CCCH-type, RNA binding motif and serine/arginine rich 2)
- ZSCAN12 (zinc finger and SCAN domain containing 12)
- ZSCAN16 (zinc finger and SCAN domain containing 16)
- ZYX (zyxin)
- ZZEF1 (zinc finger ZZ-type and EF-hand domain containing 1)

Down-regulated or lower (73):
- ABHD2 (abhydrolase domain containing 2, acylglycerol lipase)
- AKAP13 (A-kinase anchoring protein 13)
- AKR1C1 (aldo-keto reductase family 1 member C1)
- ALDH3B1 (aldehyde dehydrogenase 3 family member B1)
- ANGPT2 (angiopoietin 2)
- ANKRD12 (ankyrin repeat domain 12)
- ANXA2P1 (annexin A2 pseudogene 1)
- ANXA2P2 (annexin A2 pseudogene 2)
- ARFIP2 (ARF interacting protein 2)
- ARHGAP6 (Rho GTPase activating protein 6)
- ARID4B (AT-rich interaction domain 4B)
- ASGR2 (asialoglycoprotein receptor 2)
- ASRGL1 (asparaginase and isoaspartyl peptidase 1)
- ATP6V1D (ATPase H+ transporting V1 subunit D)
- ATXN7L1 (ataxin 7 like 1)
- BCAM (basal cell adhesion molecule (Lutheran blood group))
- BICD2 (BICD cargo adaptor 2)
- BIRC3 (baculoviral IAP repeat containing 3)
- BLK (BLK proto-oncogene, Src family tyrosine kinase)
- BMAL1 (basic helix-loop-helix ARNT like 1)
- CACNG2 (calcium voltage-gated channel auxiliary subunit gamma 2)
- CACYBP (calcyclin binding protein)
- CALCRL (calcitonin receptor like receptor)
- CAMK2B (calcium/calmodulin dependent protein kinase II beta)
- CAPZB (capping actin protein of muscle Z-line subunit beta)
- CCDC33 (coiled-coil domain containing 33)
- CCL22 (C-C motif chemokine ligand 22)
- CD40 (CD40 molecule)
- CDK10 (cyclin dependent kinase 10)
- CENPS (centromere protein S)
- CEP164 (centrosomal protein 164)
- CEP57 (centrosomal protein 57)
- CHRM3 (cholinergic receptor muscarinic 3)
- CORO1A (coronin 1A)
- CPNE6 (copine 6)
- CPOX (coproporphyrinogen oxidase)
- CYB5R4 (cytochrome b5 reductase 4)
- DBP (D-box binding PAR bZIP transcription factor)
- DCP1A (decapping mRNA 1A)
- DLEC1 (DLEC1 cilia and flagella associated protein)
- DLGAP1 (DLG associated protein 1)
- DNASE2 (deoxyribonuclease 2, lysosomal)
- ECEL1 (endothelin converting enzyme like 1)
- ELAVL1 (ELAV like RNA binding protein 1)
- ELL (elongation factor for RNA polymerase II)
- ERG28 (ergosterol biosynthesis 28 homolog)
- FAM182B (family with sequence similarity 182 member B)
- GAPVD1 (GTPase activating protein and VPS9 domains 1)
- GREM2 (gremlin 2, DAN family BMP antagonist)
- HBS1L (HBS1 like translational GTPase)
- KCNJ5 (potassium inwardly rectifying channel subfamily J member 5)
- KCNK15 (potassium two pore domain channel subfamily K member 15)
- LARP1 (La ribonucleoprotein 1, translational regulator)
- LOC145678
- MTCL1 (microtubule crosslinking factor 1)
- NELFB (negative elongation factor complex member B)
- NPAS2 (neuronal PAS domain protein 2)
- OR10J1 (olfactory receptor family 10 subfamily J member 1)
- PBX1 (PBX homeobox 1)
- PMEPA1 (prostate transmembrane protein, androgen induced 1)
- PPP1R17 (protein phosphatase 1 regulatory subunit 17)
- RC3H2 (ring finger and CCCH-type domains 2)
- RRN3 (RNA polymerase I transcription factor RRN3)
- SIRT3 (sirtuin 3)
- TGM2 (transglutaminase 2)
- TIAM1 (TIAM Rac1 associated GEF 1)
- TM9SF1 (transmembrane 9 superfamily member 1)
- TRIM38 (tripartite motif containing 38)
- TRPV6 (transient receptor potential cation channel subfamily V member 6)
- YJU2 (YJU2 splicing factor homolog)
- ZNF473 (zinc finger protein 473)
- ZXDB (zinc finger X-linked duplicated B)
- ZXDC (ZXD family zinc finger C)
